Organism: Homo sapiens
Source: Enrichr library LINCS L1000 Chem Pert
Set type: genes differentially expressed after treatment with a drug or compound
Resource: https://clue.io/

Up-regulated or higher (108):
- ACAA2 (acetyl-CoA acyltransferase 2)
- ADD3 (adducin 3)
- ADGRE5 (adhesion G protein-coupled receptor E5)
- ADH5 (alcohol dehydrogenase 5 (class III), chi polypeptide)
- AK2 (adenylate kinase 2)
- ALG8 (ALG8 alpha-1,3-glucosyltransferase)
- ALMS1 (ALMS1 centrosome and basal body associated protein)
- APMAP (adipocyte plasma membrane associated protein)
- ARHGAP19 (Rho GTPase activating protein 19)
- CAPN10 (calpain 10)
- CBLL1 (Cbl proto-oncogene like 1)
- CDC14B (cell division cycle 14B)
- CEP68 (centrosomal protein 68)
- CEP72 (centrosomal protein 72)
- CFAP68 (cilia and flagella associated protein 68)
- CHD8 (chromodomain helicase DNA binding protein 8)
- CLN5 (CLN5 lysosomal BMP synthase)
- CLU (clusterin)
- CNOT6 (CCR4-NOT transcription complex subunit 6)
- COCH (cochlin)
- CRIPT (CXXC repeat containing interactor of PDZ3 domain)
- CRK (CRK proto-oncogene, adaptor protein)
- CTTN (cortactin)
- CYP2E1 (cytochrome P450 family 2 subfamily E member 1)
- DPF2 (double PHD fingers 2)
- DTNA (dystrobrevin alpha)
- EAF2 (ELL associated factor 2)
- ENSA (endosulfine alpha)
- ERLIN1 (ER lipid raft associated 1)
- FAM234B (family with sequence similarity 234 member B)
- GUCY1B1 (guanylate cyclase 1 soluble subunit beta 1)
- GYG2 (glycogenin 2)
- HAVCR1 (hepatitis A virus cellular receptor 1)
- HAX1 (HCLS1 associated protein X-1)
- HBB (hemoglobin subunit beta)
- HNRNPA3 (heterogeneous nuclear ribonucleoprotein A3)
- HUS1 (HUS1 checkpoint clamp component)
- IBTK (inhibitor of Bruton tyrosine kinase)
- IDH3A (isocitrate dehydrogenase (NAD(+)) 3 catalytic subunit alpha)
- IDH3B (isocitrate dehydrogenase (NAD(+)) 3 non-catalytic subunit beta)
- IDH3G (isocitrate dehydrogenase (NAD(+)) 3 non-catalytic subunit gamma)
- IER3IP1 (immediate early response 3 interacting protein 1)
- IFNA14 (interferon alpha 14)
- IL15 (interleukin 15)
- IL22RA1 (interleukin 22 receptor subunit alpha 1)
- ITGA2B (integrin subunit alpha 2b)
- ITGA4 (integrin subunit alpha 4)
- ITGA5 (integrin subunit alpha 5)
- ITGA7 (integrin subunit alpha 7)
- ITGB3 (integrin subunit beta 3)
- ITGB5 (integrin subunit beta 5)
- ITPR1 (inositol 1,4,5-trisphosphate receptor type 1)
- KAT8 (lysine acetyltransferase 8)
- KBTBD11 (kelch repeat and BTB domain containing 11)
- KCNN4 (potassium calcium-activated channel subfamily N member 4)
- KIAA0509
- KIF15 (kinesin family member 15)
- LGR4 (leucine rich repeat containing G protein-coupled receptor 4)
- LMO4 (LIM domain only 4)
- LOX (lysyl oxidase)
- MAP2K2 (mitogen-activated protein kinase kinase 2)
- MEIS3P1 (Meis homeobox 3 pseudogene 1)
- MIA2 (MIA SH3 domain ER export factor 2)
- MIS18A (MIS18 kinetochore protein A)
- MT1G (metallothionein 1G)
- MTMR7 (myotubularin related protein 7)
- MVB12B (multivesicular body subunit 12B)
- NBR1 (NBR1 autophagy cargo receptor)
- NCK1 (NCK adaptor protein 1)
- NCR3 (natural cytotoxicity triggering receptor 3)
- NEUROD6 (neuronal differentiation 6)
- NPAS2 (neuronal PAS domain protein 2)
- NPEPL1 (aminopeptidase like 1)
- NRP1 (neuropilin 1)
- OTOF (otoferlin)
- P2RY14 (purinergic receptor P2Y14)
- P2RY2 (purinergic receptor P2Y2)
- PCMT1 (protein-L-isoaspartate (D-aspartate) O-methyltransferase)
- PDE4DIP (phosphodiesterase 4D interacting protein)
- PPFIBP1 (PPFIB scaffold protein 1)
- PPFIBP2 (PPFIB scaffold protein 2)
- PPIA (peptidylprolyl isomerase A)
- PRKG1 (protein kinase cGMP-dependent 1)
- PRPF18 (pre-mRNA processing factor 18)
- PRR14 (proline rich 14)
- PRR16 (proline rich 16)
- PTPN21 (protein tyrosine phosphatase non-receptor type 21)
- RASGRP2 (RAS guanyl releasing protein 2)
- RBCK1 (RANBP2-type and C3HC4-type zinc finger containing 1)
- REEP4 (receptor accessory protein 4)
- RENBP (renin binding protein)
- RTN3 (reticulon 3)
- SYNRG (synergin gamma)
- TAF6 (TATA-box binding protein associated factor 6)
- TALDO1 (transaldolase 1)
- TANC2 (tetratricopeptide repeat, ankyrin repeat and coiled-coil containing 2)
- TBC1D1 (TBC1 domain family member 1)
- TCF12 (transcription factor 12)
- TDRD3 (tudor domain containing 3)
- ULK2 (unc-51 like autophagy activating kinase 2)
- XK (X-linked Kx blood group antigen, Kell and VPS13A binding protein)
- ZNF783 (zinc finger protein 783)
- ZNHIT2 (zinc finger HIT-type containing 2)
- ZNHIT3 (zinc finger HIT-type containing 3)
- ZNHIT6 (zinc finger HIT-type containing 6)
- ZWILCH (zwilch kinetochore protein)
- ZWINT (ZW10 interacting kinetochore protein)
- ZXDB (zinc finger X-linked duplicated B)

Down-regulated or lower (38):
- CCHCR1 (coiled-coil alpha-helical rod protein 1)
- ACTG1 (actin gamma 1)
- ADISSP (adipose secreted signaling protein)
- ASF1B (anti-silencing function 1B histone chaperone)
- ASH1L (ASH1 like histone lysine methyltransferase)
- OXCT1 (3-oxoacid CoA-transferase 1)
- ERG (ETS transcription factor ERG)
- GABRR2 (gamma-aminobutyric acid type A receptor subunit rho2)
- FKBP4 (FKBP prolyl isomerase 4)
- ATG9A (autophagy related 9A)
- CENPS (centromere protein S)
- CREB3L1 (cAMP responsive element binding protein 3 like 1)
- COG7 (component of oligomeric golgi complex 7)
- DNAH3 (dynein axonemal heavy chain 3)
- SLC35F6 (solute carrier family 35 member F6)
- RAB27A (RAB27A, member RAS oncogene family)
- CD44 (CD44 molecule (IN blood group))
- BRCA2 (BRCA2 DNA repair associated)
- CD86 (CD86 molecule)
- ABCF3 (ATP binding cassette subfamily F member 3)
- BTC (betacellulin)
- ZDHHC6 (zDHHC palmitoyltransferase 6)
- CYB561D2 (cytochrome b561 family member D2)
- ESS2 (ess-2 spliceosome associated protein)
- FEZ2 (fasciculation and elongation protein zeta 2)
- APOD (apolipoprotein D)
- ABHD4 (abhydrolase domain containing 4, N-acyl phospholipase B)
- PLEKHJ1 (pleckstrin homology domain containing J1)
- CASP3 (caspase 3)
- ESRRA (estrogen related receptor alpha)
- APOB (apolipoprotein B)
- ABHD5 (abhydrolase domain containing 5, lysophosphatidic acid acyltransferase)
- AP3S2 (adaptor related protein complex 3 subunit sigma 2)
- PIK3R3 (phosphoinositide-3-kinase regulatory subunit 3)
- CCL5 (C-C motif chemokine ligand 5)
- ASGR2 (asialoglycoprotein receptor 2)
- APOC4 (apolipoprotein C4)
- ARTN (artemin)

Set: CPC014 MCF7 24H-a8674-10.0
